Organism: Homo sapiens
Source: Harmonizome dataset LINCS L1000 CMAP Chemical Perturbation Consensus Signatures
Set type: small molecule perturbation
Association: gene-small molecule associations by differential expression of gene following small molecule perturbation
Measurement: gene expression by L1000 assay

Increased expression (259):
CINP, COPS7B, CCT7, SCNM1, GTF3A, SLC25A23, GEMIN7, RWDD2B, PITX3, HBB, HIGD1B, THAP3, MYL6B, LST1, HOXC8, ATP5MC1, ACOT9, SURF2, TIMCC, ATP2B3, UROS, COMMD9, BIRC5, LY86, NPHS1,
PSMD13, CACNA1S, NHP2, TYROBP, TSSC4, ANKRD2, IDH3B, TFPT, NXT1, FGF17, GP9, TRIAP1, PTDSS2, PRICKLE3, RNF126P1, MAPK4, GADD45GIP1, SNAPC2, CPLX2, XRCC3, CAMK1, PEX5, PLEKHA4, C2CD2, LFNG,
ITPA, POLL, ETV2, SCNN1D, ABHD8, PIGQ, TUSC2, MRPL17, HBQ1, SEMA6C, MRM1, LYRM1, WSCD1, HARS1, ATOX1, HRAS, RAB40AL, FKBPL, STXBP2, LYL1, SNRPB, FBRS, SPEF1, PRDM8, GPX1,
SSNA1, SLC2A8, EIF2B4, CRYBB3, OLA1, PRKG2, BCL7C, NEU2, KCNIP2, KCNC2, HMBS, CENPX, TIMM10, ZMAT5, AGAP2, HPS6, H1-3, BBLN, HAUS7, PLEKHF1, LY6G6D, ANAPC15, NUBP2, RPIA, EPHA4,
LHX5, FASTKD4, PPBP, HBD, SLC38A12, GATA2, SULT2B1, KANK3, IKZF4, MOSPD3, PRDM16, ONECUT2, RNF25, KCNQ4, ZFAND1, UBOX5, CD79B, ADRA2C, BCL7A, ACTL6B, AP4M1, UBE2D4, MRPL23, ATP2A1, FNDC4,
CDKL2, ZFP36L1, SLC18A3, DTYMK, MMP17, GEMIN6, CEBPA, CD7, PGAP2, MRPL58, HCFC1R1, AIF1, FKBP1B, NUP88, LRRC20, SPTB, UGCG, HTR6, ST20, MRPL28, GPR32, SSTR5, ADGRF1, ENTPD6, FNDC8,
SASH3, PPP1R2C, DKK4, SLC66A2, TMEM161A, ILK, PSPN, LIN7B, GMPR, MYL5, NPY, HES2, PSMA4, FSCN2, GIPC1, NTHL1, RHOG, CARTPT, P2RX2, TEX264, CTSW, BCL7B, LSM2, SCN2A, CHRNA1,
MGAT3, ATP5MJ, PSMF1, PPP2R2D, VPS26A, STK11, ERAL1, FBXO40, HS1BP3, ACTR5, COPS6, UQCC1, LMX1B, ENDOD1, NECAB3, TMEM121, GRAP, FAF1, ASIC2, USP20, PTGDS, PFDN1, NCS1, B4GALT7, H1-1,
NFU1, TNFRSF10C, NUDT1, NTN3, THOP1, DDX50, PRAMEF11, HDHD3, ASMT, NDUFB7, LOC283683, NNMT, PROS1, THYN1, CAV3, ENDOG, CAPN11, GPR135, CHST12, NSMF, ST7, MED27, ZNF324B, SLC25A10, MYOM1,
CUEDC2, LAGE3, GID8, NKAPD1, LIM2, PAOX, NSL1, MYOD1, FOXL1, FKBP8, HRH2, ZNF358, MYT1L, C19orf53, PRSS23, GNA15, PAX2, SMS, SZRD1, ADRB1, RFK, RGS9, PUDP, ACOT8, POLR2H,
RNASEH2A, LINC01565, NKX2-8, GJA8, RFX2, FANCA, R3HCC1, SPTBN4, MRPS11

Decreased expression (209):
HSP90B1, MBTPS1, FRYL, NACA, SEC63, GRB10, MBD4, YTHDC1, RSRC2, ABCG1, MCM2, DOCK10, SH3BGRL, CRELD2, RBM26, CSAD, HERPUD1, DDX5, TASOR2, SEL1L, TPR, TMEM131, ZBTB24, ZNF281, PDIA6,
BCLAF1, COPA, SEC24D, PDIA4, SPG11, KTN1, AP3B1, ADAM12, CCNT2, SERINC1, ZNF23, SEC62, ACSL3, TPBG, COL4A6, PNISR, MCCC2, IBTK, HMGCR, ITGA10, EP300, ZNF227, FAM20B, SLTM, HSPA5,
SLC35B1, MDFIC, JMJD1C, SERP1, HIVEP1, XBP1, ZC3H7A, CLASRP, BLTP1, ABHD3, PHF3, RGP1, UBE3B, ROCK1, DIP2C, ZNF778, RASA4, DAP, ZXDC, PTPRZ1, ZNF235, ZC3H11A, BUB1B, LINC00115, PCMTD2,
ANKRD11, MAN2A1, PI4KA, FUT9, HMBOX1, FKBP2, NEAT1, WDR59, WDR19, HSPA13, COL6A1, CYB5R2, AHCTF1, UBR2, SREK1, PI4K2A, SDF2L1, ANO1, NDFIP1, TRPS1, SMARCA2, PROZ, HIPK1, EFCAB14, IGF2R,
EP400, PPWD1, ZNF274, GSTA1, VPS13C, BTAF1, ECHDC1, CKAP4, TPP2, SLC43A1, OSBPL1A, ARHGEF2, RAB3GAP1, ETV1, CACYBP, SF3B1, CDK5RAP3, LIMCH1, DNAJB9, DENND4C, MPDZ, PABPC1, GSTA3, SON, PDE3B,
LAMB1, ADCY7, ERCC5, PDE1C, BTN2A1, ZMYND8, WRN, FH, ATAD2B, NAP1L2, DDIT4, CLCN6, COL11A2, NUCLEOLIN, PCK2, LPIN1, GNS, BCHE, RBM5, SMCHD1, GGCX, ARMCX3, BTN2A2, UPF2, ATP2A2,
HAPLN1, RHOA, ANKS1A, RO60, B4GALT4, AKAP9, RTN4, BNIP2, USO1, RAB7A, DERL1, KNTC1, SS18, VPS13B, SETD5, SLIT2, OR12D3, CD164, DNAJA1, EEF1A1, IDH1, PNRC1, RANBP2, ERBB3, HSPD1,
BBS1, MECP2, SLBP, ZNF573, ZBTB35, CLCN3, TUG1, DHX38, GREM1, PHF8, ENPP2, ALDH6A1, RBM41, MARF1, GOLGB1, MPHOSPH8, HNRNPA2B1, EIF6, SQLE, GSE1, RPS23, EEIG1, TAAR2, FNDC3B, CEP350,
MEX3C, TAB2, RPL31, SREBF1, ERCC4, RAP1A, OGT, RPS24, GTF2H2B

Gene set: BRD-K34620971
